Norethindrone-375 mg/kg in Corn Oil-Rat-Liver-5d
Rattus norvegicus, Enrichr library DrugMatrix

Set type: genes differentially expressed in rat or human cells and tissues after a compound
Resource: https://ntp.niehs.nih.gov/drugmatrix/

Up-regulated or higher (300):
Vrk3 Acsm2 Rab11a Clpx Psmb4 Enc1 Snw1 Fabp2 Rps7-ps20 Rab6a Cyp3a18 Vps29 Cdc45 Timm10 Pfdn1 Rpl6 Cyp2c6 Aifm1 Apoa1 Kcna2 Bsg Sorbs1 Rpl35a Acadl Sars1
Sds Mrps35 Mecr Atp5f1a Yars1 Enpp2 Ghdc RGD1561181 Rps20 Ebpl Mtdh Reep6 Mrnip Mrpl30 G0s2 Bola3 Itpa Eef1b2 Trnt1 Serpina3n Ephx1 Grpel1 Ephx2 Ndufb7 Mgmt
Smad5 Ppcs Nptxr Orm1 Psma6 Ndufa3 Rps10 C1qbp Ehhadh Asic3 Tbca Acox1 Cmbl Nap1l1 As3mt Timm8a1 Psmb2 Atp5f1c Mcrip2 Eif2s1 Slc40a1 Acsl4 Havcr1 Calm3 Aox1
S100g Aadat Pfdn2 Slc4a4 Ncln Irak1 Psmc2 Rrp7a Rbis Hsd17b2 Mrps33 Psma5 Abcb11 Lgals8 Fbxo9 Use1 Rai14 Bcap31 Eif2s2 Akr7a3 Hadhb Rpsa Pgam1 Bzw1 Pabir1
Rpl21 Mphosph8 Commd8 Pxmp2 Pacc1 Faap24 Uqcrc2 Ftcd Cisd1 Tcp1 Fabp1 Cpt1a Xylb Ilk Mrps7 Tnfrsf9 Iars1 Rps19 Ccng1 Ndufv2 Mrpl4 Fabp7 Alas1 G6pc1 Akr1a1
Ltap1 Ugdh Adhfe1 Tmem147 Atp5pb Pnpla2 Dhdds Icam1 Cyb5a Psmd2 Rpl23 Trap1 Inmt Mrpl28 Rpl39 Banf1 Ndufa5 Nudt4 Psmc1 Eci3 Prelid1 Nsa2 Katnbl1 Acbd6 Perp
Cstb Rnf7 Bri3 Timm17a Ppa1 Cr1l Tacr1 Mrpl11 Xirp1 Rps11 Bpnt1 Polr2i Adh4 Nedd8 Sult2a1 Suclg1 Hspa8 Park7 Uqcrh Kti12 Grhpr Dph3 Vps51 Glrx3 Pgap6
Cited4 Hspe1 Cox14 Ndufb5 Cct2 Ssna1 Mrpl42 Mrps12 Mgst1 Pcca Cox7b Trappc6a Rps8 Nudt7 Psmd13 Eif3h Btf3 Pxmp4 Mrps30 Fth1 Tpsb2 Cidea Apoa2 Atp5mf Hdip1
Cept1 Rbm25l1 Gsta2 Tusc3 Rps6 Washc3 C5h1orf50 Rpl18 Comtd1 Rheb Hacl1 Tgoln2 Tfam Rab5if Acadvl Crat Ran Osbpl9 Mrpl41 Agt Fkbp11 Apoo Glyatl2 Mrpl15 Akr1d1
Adtrp Tmem150a Bola1 Rbm8a Psmb7 Ndufb11 Timm23 Timm13 Nme2 Rpl32 SULT1C1 Aig1 Acaa1b Psmc4 Ndufs7 Commd5 Cpt1b Dusp11 Ak2 Hprt1 Gars1 Acat1 Chchd3 Gabarap Ppp1ca
Vdac2 Eif4ebp1 Naxd Psmb3 Rps17 Tmem14c Smim26 Vnn1 Haao Ndufb2 CES5 Pfkfb1 Slc25a30 Mrps5 Amfr Psma4 Tmt1a Tfrc Atp5po Selenoh Rps3a Prdx1 S100b Luc7l2 Bkgd
Olig1 Tmem50b Auh Cyp3a23-3a1 Sod1 Immt Echdc2 LOC679725 Psma2 Timm10b Retsat Spon2 Rps5 Sult1b1 Cpt2 UGT1A6 Cyp3a9 Hnrnpk Clu Gchfr Esd Ndufs2 Churc1 Decr1 Rps15

Down-regulated or lower (300):
Pon1, Slc6a13, Tsku, Apoe, Slc38a3, Rab29, Scp2, Arap1, Atp5mc2, Cib2, Rdh11, Lamtor1, Cpn1, P4hb, Cdo1, Yipf1, Mpc1, Nt5e, Phlda3, Cyp2c11, Mpnd, Pebp1, Cideb, Glul, Bckdhb,
Itih3, Srsf5, Aadac, Adprs, Slc10a1, C1s, Cpb2, Ube2b, Hp, Tat, Napa, Gls2, Avpr1a, Maob, Sigmar1, Clec4f, Khk, Fads1, Vkorc1, Spp2, Smim14, Gstm1, Igfbp3, Azgp1, Dhtkd1,
Apoa5, Ninj1, Nit2, Htra1, Dnajc3, Serpina3c, Canx, Crem, Hspa5, Hao2, Sult1a1, Slc25a25, H1f0, Gck, Cela1, Ubl3, Srsf11, Mtarc2, Ebp, Smpd1, Glod5, Ces1e, Upb1, Tmem176a, Oaf,
Nsdhl, Ppp1r3c, Tubb4b, Ang, Znrf1, LOC120101643, Prodh2, Adora3, Hrg, Atf3, LOC685548, Adi1, Arhgef19, Alas2, Cdc50a, Msmo1, Abca8a, Ugp2, Sypl1, Csrp1, Npc2, Rarres2, Pah, Il33, Abi1,
Tmcc2, Cyp1a2, Nrep, Comt, Lrp1, Abcb6, Slc22a18, Slc66a2, C9, Myh9, Cyp7a1, Mbl1, Pttg1ip, C1qc, Dpyd, Prodh1, Rnase4, Rida, Fads2, Plpp3, Stmn1, Insig2, Csad, Prdx4, Pnrc1,
Ece1, Pmvk, Pts, Ahcy, Urah, Tmem97, Cdh1, Rbp1, Cyp4f6, Xpo7, Ddc, Sf3b2, Fmo5, Acss2, Cyp2e1, Anxa1, Dpp4, Itm2c, RGD1309362, RGD1565157, Ccl6, Notch2, Echdc1, Serpina3m, Pigr,
Ctsc, Pgk1, Psmb10, Anpep, Nfe2l2, Pck1, Plbd2, C4bpb, Uox, HSD3B, Stmp1, Cyp51, Erp29, Serpina11, Gnmt, Gjb1, Cp, Itih4, Tmed9, Hsd17b6, Map2k5, Tsc22d1, RT1-Da, Alad, Pdia4,
Cyp17a1, Sdf2l1, Dgat2, Tst, Slc22a7, Ier2, Alcam, Sult1e1, Txndc15, Zfp36l1, Wbp1l, Tyrobp, Abcc6, Acadm, Etfb, RGD1565889, Tmbim6, Reln, Dpys, Cd302, Acly, C4bpa, Psme1, Slc7a9, Lhpp,
Sumo3, Abcc2, Tmem256, Pdia3, Tram1, Mvd, Slco2b1, Prlr, Laptm4b, Swi5, Fgb, C3, Carhsp1, Ces1c, Plg, Col18a1, Cyp2c22, Tmed7, Stat2, Fetub, Gbe1, Serpind1, Srd5a1, Ldhal1, Acsl1,
Slco1a1, Selenop, Dynlt3, Rdh5, Gk, Nlgn2, Uso1, Btg2, Prg2, LOC302085, Rab38, Apcs, Pnp, Popdc2, Rcl1, Pdia5, Ldha, Hmgcr, Baat, Hmga2, Cxcl12, Gamt, Atp1b1, Idi1, Rpl12,
Tm4sf4, Adipor2, Dio1, Fasn, Mtarc1, Cul3, Lipc, Papss2, LOC100125365, Aldh3a2, Fdft1, Ccdc47, Ca3, Aspg, Apoc1, Sc5d, Mgat4b, Sparc, Prph, Serp1, Cth, Echs1, Tars1, C5l1, Cfi,
Vtn, C1qa, Cd74, Wbp2, Serping1, Slc19a2, Slc22a1, Psmb9, Scarb1, Lcat, Plaat3, Ugt2b15, Phb2, Adh1c, Sec22b, Cyp2a2, Pecr, Fcna, S100a9, Hadh, Acta2, Stac3, C1qb, F10, Pgrmc1
